Set: Breast Cancer C0006142 human GSE1378 sample 52
Species: Homo sapiens
Database: Enrichr library Disease Perturbations from GEO
Study: GSE1378
Set type: genes differentially expressed in disease samples or models against controls
Resource: http://www.ncbi.nlm.nih.gov/geo/

Up-regulated or higher (301):
ABCA12, ABCC11, ACE2, ADA2, ADAMDEC1, ADGRE5, AKR1B10, AKR1C2, AKR1C3, ALDH3B2, ALKBH3, AMPD1, AP3S1, APOD, AQP3, ARHGEF26-AS1, ASPHD2, ASRGL1, ATP13A3, ATP2A3, ATP8B3, ATP8B4, B3GALT4, BACE2, BCL11B,
BDH1, BMP7, BRF1, C11orf21, CAB39L, CADM1, CCDC127, CCDC177, CCDC32, CCDC80, CCL13, CCL18, CCRL2, CD207, CD52, CD55, CDCA7, CDKN2A, CDO1, CDX1, CGA, CHI3L1, CHRNA9, CHST8, CLTCL1,
CNR1, COL13A1, COPZ2, CPAMD8, CPE, CPLX3, CRABP2, CRACD, CRIP1, CRISP2, CRMP1, CRYBG1, CSGALNACT1, CSTA, CTSS, CTSZ, CXCL10, CXCR1, CYP1B1, DAPL1, DBN1, DCAF6, DEGS1, DHRS2, DNASE2B,
DSCR8, DTX1, DUSP4, DYNC1I1, EGFLAM, EGFR, ELFN2, ELL2, ENDOD1, EPB41L3, ERICH2, ERO1B, ESRRG, EVA1C, EYA2, FA2H, FAM110D, FAM50B, FBXO2, FBXW10, FGFBP1, FOXD1, FUT3, FZD3, GABRB3,
GAD1, GATA2, GLIPR2, GLRA3, GLRX, GM2A, GNB4, GPR137B, GPR18, GSTP1, GSTT1, GUCY1B2, GUCY2D, GZMA, H2AC11, HCG17, HDC, HERC6, HEY2, HIF1A, HLA-G, HMGCS2, HOXA1, HOXA9, HOXB13,
HOXC10, HOXC4, HS3ST1, HUNK, IDH1, IER5, IFI27, IL19, IL1R2, IL22RA2, INAVA, IRF5, IRS1, ISG15, KCNJ8, KIF26A, KLK11, KYNU, LACRT, LAMP3, LCN2, LCP1, LCT, LGR4, LINC01426,
LMTK1, LNPEP, LOC100130458, LOC100507291, LOC100507642, LOC101927272, LOC153682, LRP12, LRP1B, MAGEH1, MAOA, MAPK10, MAPT, MARCKS, MEIS1, MESP1, MEST, MET, MGLL, MGST1, MMP26, MMP9, MPC2, MRPL57, MTA1,
MTARC1, MTHFD1L, MYOM2, NANOS1, NAT2, NCALD, NEIL1, NFE2L3, NKG7, NLRC5, NMNAT2, NOX5, NR2F2, NUDT8, OTOR, P2RY14, PAPSS2, PARM1, PAX8-AS1, PBX3, PCDHA11, PCDHA5, PCDHB13, PCDHB14, PCDHB16,
PCDHB2, PCDHB5, PDE4D, PFKP, PGCKA1, PHLPP2, PIGP, PLAAT2, PLEKHS1, PNMA6A, PNO1, POU2AF1, PPARD, PPM1K, PPM1L, PPP1R14D, PPP1R2, PPP2R2C, PPP3CC, PROZ, PSCA, PSD2, PTGDR, PTK6, QPRT,
QRSL1, RAB26, RARRES1, RET, RFX2, RHOBTB3, RHPN2, RIMBP3, RIMKLA, RNASE2, RNF213, RPS21, RPS6KL1, RUNX3, S100A8, S100A9, S100P, SAA1, SAA2-SAA4, SAMD13, SCD5, SCGB1D1, SCGB2A1, SDCBP2, SERPINA5,
SERPINA6, SH2B2, SIX1, SLAMF8, SLC13A4, SLC17A9, SLC22A1, SLC22A4, SLC29A2, SMARCD3, SNPH, SPECC1, SQSTM1, SRD5A3, SSTR2, ST3GAL4, STYX, SYT13, TAF5, TARP, TBX1, TIMP4, TM4SF1, TM4SF18, TP53BP2,
TPD52L1, TRGC2, TRIM16, TSIX, TSPAN33, TSPAN5, TUT4, UBE3C, ULBP2, UPK1A, URB1-DT, VNN2, WT1-AS, XIST, ZC3H12B, ZC4H2, ZDHHC11, ZFP2, ZIC2, ZIK1, ZNF204P, ZNF419, ZNF503, ZNF516, ZNF667-AS1,
ZNF671

Down-regulated or lower (299):
CCNB3, APOF, PAK1, PGR, GALNT16, DSEL, SYTL4, RMST, PLA2G3, LRRC49, PRSS21, OGN, RNF180, TENM3, KIF5C, RASSF5, ZNF397, ZMYND12, OSBP, NMUR2, GPC6, PGGHG, LOC100506388, DCBLD2, AFF3,
PDZRN3, CX3CR1, PIK3C2G, LGALSL, HBEGF, SLC10A7, TMEM200B, AGBL4, ARHGAP6, ANO3, FUBP1, VAV1, DCD, CD302, ANK2, DNALI1, FLRT3, MSANTD4, CST3, NALF1, COLEC12, SPATA6L, MIR503HG, MN1, PRELP,
PMP22, KCNMB4, CCDC85A, PRAME, PCLO, HS6ST2, CECR7, FOLR1, ST3GAL6, PLA2G10, KCND2, RBPMS, NIBAN1, CCDC74B, C1orf52, DIO1, RTN1, ASIC2, NPY1R, USP35, BMX, STC2, SPMIP6, STK33, KCTD14,
SDC2, SH3BGRL2, ACKR2, CXCL14, PROM1, PNMA8A, MUC15, CTNND2, COTL1, AMY1A, DIO3, LOC389831, TTLL7, ZIC1, EYA1, PTGER3, CST9, AGTR1, ZNF385B, NELL2, BHLHE41, PTH2R, GLRB, MYBL1, SEMA6A,
RNF128, CEP15, PDZK1, NTN4, ZBTB18, GJB1, DCDC1, HENMT1, SGK3, TRMT9B, NHS, LFNG, TEKT3, SRARP, TNS4, ATP8A2, LOC100506974, ZBTB5, PAPSS1, LYPD6, CLIC6, MARCHF8, MIA, NDP, ROBO2,
GJA1, STK32B, AMY2B, SEMA3A, RGN, FAM184A, MAEL, GLIS3, SFSWAP, TSPAN6, PRH1, ARC, ABCA5, TMEM139, TMEM45B, FXYD6, ALDH2, PCDH19, NEDD9, HS6ST3, COL23A1, HSPB8, THNSL1, CEACAM1, BCHE,
ANTXR1, PRELID3A, TUBB6, TMSB15A, LIN7A, NAV3, ID4, GATAD2B, KIF26B, PLCE1, SLC1A1, MYT1L, VEGFC, LINC00993, TLR1, LRP2, LRRC4C, RNF183, AKAP12, GLDC, SPTLC3, GGACT, GP2, PEX5L, BBS12,
FAM135A, MAP7D2, CHODL, MYRIP, AREG, FHL1, MAP2, NME5, PRR5L, PEG3, BLOC1S2, TNN, MS4A14, TYRP1, SLC16A6, GRIK1-AS1, DNAH17, GLIS2, CACNA1I, LINC03022, BEND5, HOXB4, HCG4, LINC00115, LRRC36,
SLIT2, SCUBE2, GRIA2, SLC40A1, NLGN4X, DDO, RIMS4, TMPRSS3, ACKR3, BAMBI, MAGEA3, CYP2A7P1, NRXN3, SCML2, DTNA, KLHL35, RBP7, CFAP69, SLC1A4, ACSS3, STEAP2, MATN2, CTAG1A, GPC4, AQP5,
IGSF21, CYP4B1, MMP10, CYP2A6, KRT7, FAM81A, TMPO, FBLN1, ZNF662, RIPPLY3, DNAH5, TNNI3K, BCAR3, FZD6, RAB36, RADX, CLDN11, MCM3AP, GPC3, S100G, LINC00472, MGAT4A, TFAP2B, MOXD1, AGT,
NPY5R, RAI2, TMEM101, PKIA, RNF157, CPB1, FGF13, PDLIM3, LINC00654, ANXA8, STOM, CC2D2A, FKBP1B, ADRA2A, HMGB2, TENM2, FAM184B, PPP2R5C, NCAM1, STMN2, NFIX, HOXB2, RGS5, SUSD3, SRGAP2D,
GASK1B, SLC7A11, GNG12, MAGEA11, FAM149A, MAGEC2, SPAG16, GCNT1, SMYD3, GUSBP15, ADCY2, CDC42EP3, ANO2, BPIFB1, TMEM98, CACNA2D1, NRBP2, CHDH, CHI3L2, MITF, IL17RB, NCAM2, LHFPL6, C6orf141
